# BRD-K94176593_TWS-119_BT20_3_h_1.11_um

Organism: Homo sapiens
Source: Harmonizome dataset LINCS L1000 CMAP Signatures of Differentially Expressed Genes for Small Molecules
Set type: small molecule perturbation
Association: gene-small molecule associations by differential expression of gene following small molecule perturbation
Measurement: gene expression by L1000 assay

Increased expression (15):
1060P11.3, ABL1, ADRB2, C14orf132, CD163, DDX3Y, EIF1AY, KCNJ2, MS4A4A, RPS4Y1, STAB1, SYNM, TRIM29, VSIG4, WWC3

Decreased expression (29):
AKAP12 ALDH1A1 CCN1 CCN2 CLDN4 DUSP2 DUSP4 DUSP5 EGR1 EGR2 EGR3 EPCAM EREG FOSL1 GDF15 GULP1 ID4 IER2 IER3 KRT18 LYZ MAFF MYC PGGHG PLSCR4
SERPINE2 SGK1 SLC25A46 TMEM243
